Organism: Homo sapiens
Source: Harmonizome dataset LINCS L1000 CMAP Signatures of Differentially Expressed Genes for Small Molecules
Set type: small molecule perturbation
Association: gene-small molecule associations by differential expression of gene following small molecule perturbation
Measurement: gene expression by L1000 assay

Increased expression (68):
CES1 CEMIP CHI3L1 FAM171A1 CHST1 F13A1 WNT5A ACE2 TNFAIP6 TFPI2 ALDH5A1 PAPSS1 WT1 EIF2S3 CXCL8 TGFBI AQP9 EGF RGS4 WFDC2 LCN2 GJA1 CEACAM6 ISG15 PAK1
COL1A2 SDC2 SAT1 HGF CHI3L2 DNPH1 NMU SPRY4 CCL18 IFITM1 GLRX IFITM3 THY1 CD59 EPCAM MMP9 CCL20 EIF5A PENK IDH2 QPCT FASN ADD3 DCN 1060P11.3
PRKACB ENO2 AMT STEAP1 BAG6 FCGRT CFB UCHL1 RUBCNL S100P CACNA2D3 SERPINA1 LGR5 CPM SRPX2 G0S2 LZTS3 HLA-DQA1

Decreased expression (87):
- ADNP (activity dependent neuroprotector homeobox)
- ADO (2-aminoethanethiol dioxygenase)
- APPBP2 (amyloid beta precursor protein binding protein 2)
- ARHGEF3 (Rho guanine nucleotide exchange factor 3)
- ATP1B1 (ATPase Na+/K+ transporting subunit beta 1)
- AURKA (aurora kinase A)
- BAMBI (BMP and activin membrane bound inhibitor)
- CCNF (cyclin F)
- CDC25A (cell division cycle 25A)
- CDCA4 (cell division cycle associated 4)
- CDKN1B (cyclin dependent kinase inhibitor 1B)
- CEBPA (CCAAT enhancer binding protein alpha)
- CLU (clusterin)
- COIL (coilin)
- CRYBG1 (crystallin beta-gamma domain containing 1)
- CXCL14 (C-X-C motif chemokine ligand 14)
- DKK1 (dickkopf Wnt signaling pathway inhibitor 1)
- DNAJB1 (DnaJ heat shock protein family (Hsp40) member B1)
- DUSP4 (dual specificity phosphatase 4)
- DUSP5 (dual specificity phosphatase 5)
- EFNA1 (ephrin A1)
- EGR2 (early growth response 2)
- ESR1 (estrogen receptor 1)
- FHL1 (four and a half LIM domains 1)
- GABPB1 (GA binding protein transcription factor subunit beta 1)
- GATA3 (GATA binding protein 3)
- GSPT2 (G1 to S phase transition 2)
- HOPX (HOP homeobox)
- ID2 (inhibitor of DNA binding 2)
- IER2 (immediate early response 2)
- IER5 (immediate early response 5)
- IGFBP4 (insulin like growth factor binding protein 4)
- ISG20L2 (interferon stimulated exonuclease gene 20 like 2)
- JADE2 (jade family PHD finger 2)
- KLF4 (KLF transcription factor 4)
- MAFF (MAF bZIP transcription factor F)
- MAT2A (methionine adenosyltransferase 2A)
- MED13 (mediator complex subunit 13)
- MREG (melanoregulin)
- MT1H (metallothionein 1H)
- MT1X (metallothionein 1X)
- MYB (MYB proto-oncogene, transcription factor)
- MYCN (MYCN proto-oncogene, bHLH transcription factor)
- NET1 (neuroepithelial cell transforming 1)
- NFIL3 (nuclear factor, interleukin 3 regulated)
- NOL11 (nucleolar protein 11)
- NOTCH2 (notch receptor 2)
- NRIP1 (nuclear receptor interacting protein 1)
- NUP62 (nucleoporin 62)
- PIK3R1 (phosphoinositide-3-kinase regulatory subunit 1)
- PLAC8 (placenta associated 8)
- PPM1D (protein phosphatase, Mg2+/Mn2+ dependent 1D)
- PRPF4 (pre-mRNA splicing tri-snRNP complex factor PRPF4)
- PTGER4 (prostaglandin E receptor 4)
- RBM47 (RNA binding motif protein 47)
- RHOB (ras homolog family member B)
- RND3 (Rho family GTPase 3)
- RNMT (RNA guanine-7 methyltransferase)
- RPP38 (ribonuclease P/MRP subunit p38)
- SCGB2A2 (secretoglobin family 2A member 2)
- SERTAD2 (SERTA domain containing 2)
- SESN1 (sestrin 1)
- SGK1 (serum/glucocorticoid regulated kinase 1)
- SLC30A1 (solute carrier family 30 member 1)
- SMG8 (SMG8 nonsense mediated mRNA decay factor)
- SNX11 (sorting nexin 11)
- SOX4 (SRY-box transcription factor 4)
- SPINK2 (serine peptidase inhibitor Kazal type 2)
- SUV39H1 (SUV39H1 histone lysine methyltransferase)
- TASOR2 (transcription activation suppressor family member 2)
- TBP (TATA-box binding protein)
- TBPL1 (TATA-box binding protein like 1)
- TFAP2A (transcription factor AP-2 alpha)
- TFAP2C (transcription factor AP-2 gamma)
- TFF1 (trefoil factor 1)
- TGIF1 (TGFB induced factor homeobox 1)
- TIMM9 (translocase of inner mitochondrial membrane 9)
- TIPARP (TCDD inducible poly(ADP-ribose) polymerase)
- TNPO1 (transportin 1)
- TOB1 (transducer of ERBB2, 1)
- TSKU (tsukushi, small leucine rich proteoglycan)
- TUBD1 (tubulin delta 1)
- UMPS (uridine monophosphate synthetase)
- USP1 (ubiquitin specific peptidase 1)
- VEZF1 (vascular endothelial zinc finger 1)
- ZFP36L2 (ZFP36 like 2 zinc finger CCCH-type)
- ZNF217 (zinc finger protein 217)

Gene set: BRD-K13390322_AT-7519_MCF7_3_h_1.11_um
